ERK5-IN-2_SW48
Homo sapiens, Harmonizome dataset Tahoe Therapeutics Tahoe 100M Perturbation Atlas

ERK5-IN-2 perturbation in SW48 cell line (Tahoe Therapeutics)

Set type: drug perturbation
Association: gene-drug perturbation associations by differential expression of gene following drug perturbation
Measurement: gene expression by RNA-seq

Increased expression (100):
- EEF2 (eukaryotic translation elongation factor 2)
- EGFR (epidermal growth factor receptor)
- SLC2A1 (solute carrier family 2 member 1)
- HSPA8 (heat shock protein family A (Hsp70) member 8)
- EEF1A1 (eukaryotic translation elongation factor 1 alpha 1)
- HSP90AA1 (heat shock protein 90 alpha family class A member 1)
- HIVEP2 (HIVEP zinc finger 2)
- ANXA2 (annexin A2)
- RCOR1 (REST corepressor 1)
- CLIP2 (CAP-Gly domain containing linker protein 2)
- SEPTIN9 (septin 9)
- FAT1 (FAT atypical cadherin 1)
- ITGA2 (integrin subunit alpha 2)
- ZSWIM6 (zinc finger SWIM-type containing 6)
- LAMC2 (laminin subunit gamma 2)
- SGMS2 (sphingomyelin synthase 2)
- EEF1G (eukaryotic translation elongation factor 1 gamma)
- DSPP (dentin sialophosphoprotein)
- LAMA4 (laminin subunit alpha 4)
- JARID2 (jumonji and AT-rich interaction domain containing 2)
- EIF3A (eukaryotic translation initiation factor 3 subunit A)
- EGR1 (early growth response 1)
- MYO5B (myosin VB)
- SF3B1 (splicing factor 3b subunit 1)
- CTSB (cathepsin B)
- SMAD3 (SMAD family member 3)
- DYNC1H1 (dynein cytoplasmic 1 heavy chain 1)
- DSCAM (DS cell adhesion molecule)
- USP9X (ubiquitin specific peptidase 9 X-linked)
- SGPP2 (sphingosine-1-phosphate phosphatase 2)
- RPL13A (ribosomal protein L13a)
- MACF1 (microtubule actin crosslinking factor 1)
- ARIH1 (ariadne RBR E3 ubiquitin protein ligase 1)
- ST14 (ST14 transmembrane serine protease matriptase)
- FLNA (filamin A)
- SPTAN1 (spectrin alpha, non-erythrocytic 1)
- NFKBIA (NFKB inhibitor alpha)
- SEMA3B (semaphorin 3B)
- PPP1R15A (protein phosphatase 1 regulatory subunit 15A)
- AKAP9 (A-kinase anchoring protein 9)
- GATAD2A (GATA zinc finger domain containing 2A)
- GPC5 (glypican 5)
- SRRM2 (serine/arginine repetitive matrix 2)
- AKAP13 (A-kinase anchoring protein 13)
- ABR (ABR activator of RhoGEF and GTPase)
- PRRC2C (proline rich coiled-coil 2C)
- RPS12 (ribosomal protein S12)
- NFKB1 (nuclear factor kappa B subunit 1)
- CSNK1A1 (casein kinase 1 alpha 1)
- GOLGB1 (golgin B1)
- EIF4H (eukaryotic translation initiation factor 4H)
- BIRC3 (baculoviral IAP repeat containing 3)
- RPL21 (ribosomal protein L21)
- LDHA (lactate dehydrogenase A)
- PDLIM5 (PDZ and LIM domain 5)
- HERC4 (HECT and RLD domain containing E3 ubiquitin protein ligase 4)
- RPS18 (ribosomal protein S18)
- CMIP (c-Maf inducing protein)
- ZHX2 (zinc fingers and homeoboxes 2)
- EIF4G1 (eukaryotic translation initiation factor 4 gamma 1)
- FTH1 (ferritin heavy chain 1)
- PUM1 (pumilio RNA binding family member 1)
- EIF3H (eukaryotic translation initiation factor 3 subunit H)
- MPRIP (myosin phosphatase Rho interacting protein)
- VEGFA (vascular endothelial growth factor A)
- MYH9 (myosin heavy chain 9)
- HSP90AB1 (heat shock protein 90 alpha family class B member 1)
- RPL29 (ribosomal protein L29)
- FOS (Fos proto-oncogene, AP-1 transcription factor subunit)
- GPHN (gephyrin)
- TRIO (trio Rho guanine nucleotide exchange factor)
- IGFBP3 (insulin like growth factor binding protein 3)
- RPL3 (ribosomal protein L3)
- EIF4B (eukaryotic translation initiation factor 4B)
- ESYT2 (extended synaptotagmin 2)
- HOMER1 (homer scaffold protein 1)
- EPHA2 (EPH receptor A2)
- RAB7A (RAB7A, member RAS oncogene family)
- EXT1 (exostosin glycosyltransferase 1)
- MYC (MYC proto-oncogene, bHLH transcription factor)
- GBE1 (1,4-alpha-glucan branching enzyme 1)
- KMT2C (lysine methyltransferase 2C)
- HDLBP (high density lipoprotein binding protein)
- FHL2 (four and a half LIM domains 2)
- SERTAD2 (SERTA domain containing 2)
- ABL2 (ABL proto-oncogene 2, non-receptor tyrosine kinase)
- ARHGAP42 (Rho GTPase activating protein 42)
- DIP2C (DIP2 acetate--CoA ligase C (putative))
- KDM6B (lysine demethylase 6B)
- SLC30A10 (solute carrier family 30 member 10)
- NUP50 (nucleoporin 50)
- PHF3 (PHD finger protein 3)
- NR1D2 (nuclear receptor subfamily 1 group D member 2)
- SQSTM1 (sequestosome 1)
- TSC22D2 (TSC22 domain family member 2)
- ATP2B1 (ATPase plasma membrane Ca2+ transporting 1)
- BSG (basigin (Ok blood group))
- SEC31A (SEC31 homolog A, COPII component)
- SHB (SH2 domain containing adaptor protein B)
- DPY19L1 (dpy-19 like C-mannosyltransferase 1)

Decreased expression (100):
PTMA, CD36, CD55, GAPDH, GPRC5A, TMSB10, AREG, RPS24, FERMT1, PABPC1, RPL35A, IMMP2L, OXR1, UBC, RPS27A, RBM25, RPL34, S100A6, HSPA5, AHNAK, S100A10, HSPD1, ARL6IP1, ACTG1, HPGD,
HDAC2, RPS21, RPL23, MTAP, FHIT, RNF43, FRAS1, SERPINB1, EIF1, SCD, NUCKS1, RPL12, BMP4, SERINC5, RPS6, MT2A, RPLP0, KHDRBS1, RPS29, LOC102724023, TAF1D, CCNI, NEMF, PERP, TXNRD1,
PLAUR, CD9, RPL5, ANK3, RAD51B, TOP2A, CBX3, RPL32, RPL19, MT1X, PTBP2, KDM3A, SKAP1, ENO1, RUNX2, EREG, ESRP1, S100A9, AKAP12, KLK10, ANLN, NR4A2, CTNNA1, HLA-B, FOSL1,
RPS13, ZMYM2, RPL11, HNRNPA2B1, BCL2L1, ASNS, NAP1L1, SMARCC1, AP2B1, PATJ, TOP1, NIPSNAP2, NPEPPS, GARS1, P4HA1, HNRNPA1, STRN3, HMGB2, HIBADH, PNISR, RPS28, NAALADL2, FAM3C, FAR1, KPNB1
